Organism: Homo sapiens
Source: Enrichr library LINCS L1000 Chem Pert
Set type: genes differentially expressed after treatment with a drug or compound
Resource: https://clue.io/

Up-regulated or higher (91):
- RUNX3 (RUNX family transcription factor 3)
- GLUL (glutamate-ammonia ligase)
- SOX9 (SRY-box transcription factor 9)
- IFNGR1 (interferon gamma receptor 1)
- LITAF (lipopolysaccharide induced TNF factor)
- ACKR3 (atypical chemokine receptor 3)
- SNAI2 (snail family transcriptional repressor 2)
- BMP2 (bone morphogenetic protein 2)
- FOSL1 (FOS like 1, AP-1 transcription factor subunit)
- CHERP (calcium homeostasis endoplasmic reticulum protein)
- CDKN1A (cyclin dependent kinase inhibitor 1A)
- MAPT (microtubule associated protein tau)
- SMG8 (SMG8 nonsense mediated mRNA decay factor)
- ZNF264 (zinc finger protein 264)
- LOC283683 (uncharacterized LOC283683)
- AKAP8L (A-kinase anchoring protein 8 like)
- SCD (stearoyl-CoA desaturase)
- LAMP1 (lysosome associated membrane protein 1)
- TSPAN7 (tetraspanin 7)
- A2M (alpha-2-macroglobulin)
- KRT23 (keratin 23)
- SUSD4 (sushi domain containing 4)
- APPBP2 (amyloid beta precursor protein binding protein 2)
- PALLD (palladin, cytoskeletal associated protein)
- FBLN1 (fibulin 1)
- WIF1 (Wnt inhibitory factor 1)
- TMEM158 (transmembrane protein 158)
- NACC2 (NACC family member 2)
- SMAD3 (SMAD family member 3)
- PEG3 (paternally expressed 3)
- MICAL2 (microtubule associated monooxygenase, calponin and LIM domain containing 2)
- CD9 (CD9 molecule)
- TRIM8 (tripartite motif containing 8)
- FGFR4 (fibroblast growth factor receptor 4)
- TSKU (tsukushi, small leucine rich proteoglycan)
- LAMC2 (laminin subunit gamma 2)
- FJX1 (four-jointed box kinase 1)
- SOWAHC (sosondowah ankyrin repeat domain family member C)
- FOXJ3 (forkhead box J3)
- SLC38A1 (solute carrier family 38 member 1)
- MECOM (MDS1 and EVI1 complex locus)
- ZNF91 (zinc finger protein 91)
- ADO (2-aminoethanethiol dioxygenase)
- IPO13 (importin 13)
- H3C10 (H3 clustered histone 10)
- SULF1 (sulfatase 1)
- GCLC (glutamate-cysteine ligase catalytic subunit)
- PSTPIP2 (proline-serine-threonine phosphatase interacting protein 2)
- CCL20 (C-C motif chemokine ligand 20)
- SESN1 (sestrin 1)
- POSTN (periostin)
- ENC1 (ectodermal-neural cortex 1)
- PLEKHF2 (pleckstrin homology and FYVE domain containing 2)
- COASY (Coenzyme A synthase)
- RSL1D1 (ribosomal L1 domain containing 1)
- H1-2 (H1.2 linker histone, cluster member)
- AGT (angiotensinogen)
- GSTM3 (glutathione S-transferase mu 3)
- HMOX1 (heme oxygenase 1)
- ALB (albumin)
- FRS2 (fibroblast growth factor receptor substrate 2)
- DUSP14 (dual specificity phosphatase 14)
- FEZ1 (fasciculation and elongation protein zeta 1)
- MMP10 (matrix metallopeptidase 10)
- SERPINF1 (serpin family F member 1)
- SOD2 (superoxide dismutase 2)
- BEX4 (brain expressed X-linked 4)
- MDM2 (MDM2 proto-oncogene)
- ASS1 (argininosuccinate synthase 1)
- MAOB (monoamine oxidase B)
- CD74 (CD74 molecule)
- PMAIP1 (phorbol-12-myristate-13-acetate-induced protein 1)
- SLC30A1 (solute carrier family 30 member 1)
- BLCAP (BLCAP apoptosis inducing factor)
- GSDME (gasdermin E)
- GADD45A (growth arrest and DNA damage inducible alpha)
- CCDC6 (coiled-coil domain containing 6)
- FAM107A (family with sequence similarity 107 member A)
- GOLIM4 (golgi integral membrane protein 4)
- LAPTM5 (lysosomal protein transmembrane 5)
- ARPP19 (cAMP regulated phosphoprotein 19)
- SERPINE1 (serpin family E member 1)
- CCDC92 (coiled-coil domain containing 92)
- ISG20L2 (interferon stimulated exonuclease gene 20 like 2)
- RALGDS (ral guanine nucleotide dissociation stimulator)
- CES1 (carboxylesterase 1)
- PAX6 (paired box 6)
- SCGB2A1 (secretoglobin family 2A member 1)
- AMPH (amphiphysin)
- ZMAT3 (zinc finger matrin-type 3)
- DUSP7 (dual specificity phosphatase 7)

Down-regulated or lower (133):
ADAM10, ADGRG2, AGA, AGTR1, AMD1, ANP32E, APOBEC3B, AQP3, ATF5, AURKA, BNIP3L, BRCA1, C2CD5, CAST, CCNA2, CCNB2, CCT6A, CD24, CDC20, CDC25B, CDH1, CDH2, CEACAM6, CENPA, CEP15,
CEP55, CIT, CKS2, CRIP1, CRYZ, CSE1L, CXCL12, DCK, DCN, DDIT4, DDX3Y, DLGAP5, DPYSL2, ECT2, EDNRB, ENPP2, EPHA4, EZH2, FAM111A, FANCI, FGB, FKBP11, FXYD2, GALE, GINS2,
GLRX, H1-0, HBB, HMGB1, HMGB3, HMGCS1, HMMR, HNRNPA2B1, HOXC6, HPGD, ICAM2, ID2, ID4, IFIT1, IGHD, IGHM, JCHAIN, KLF2, KLF6, LBR, LDHB, LGR4, LTF, LXN, LY6D,
MAD2L1, MALL, MCM5, MCM7, MET, MKI67, MLLT11, NCAPG, NCAPG2, NEFL, NFIB, NIBAN1, NLRP2, NMI, NPY, NR4A1, NRP1, NUP88, OAS1, PBK, PDE4B, PDS5A, PHYH, PLAGL1, POLE2,
PON3, PSIP1, PSMG1, PUF60, RBM47, RDX, RGS2, RRM1, SLC25A13, SLC27A2, SLC47A1, SMC4, SNAP25, SPC25, SRSF3, ST3GAL5, STAT1, STMN1, TCEA1, TGFBR2, TMPO, TNC, TNFSF10, TOP2A, TSPAN13,
TTK, TUBA1A, UNG, VRK1, WASHC4, WSB1, XPO1, YKT6

Gene set: LJP008 A549 24H-CGP-60474-0.04
